# Straightforward Extraction High-Quality Glyoxal-Fixed GSE158177 4

Organism: Homo sapiens
Source: Enrichr library RNAseq Automatic GEO Signatures Human
Set type: genes differentially expressed between conditions of a GEO RNA-seq study

Up-regulated or higher (250):
ARL4C, AGT, C1orf116, S100A6, EHF, PLA2G2A, UGT8, S100A4, STYXL2, HNF1A, CDX1, TINAGL1, NKD1, FXYD2, SMOC2, CEMIP, CLRN3, SLC26A9, LPXN, C2orf72, FGD5, PAQR8, RNF43, VIL1, TXLNGY,
ERN2, KRT6B, SAMD5, ACSL5, SMIM22, LGALS4, AZGP1, STEAP1, SELPLG, EIF1AY, HOXA10, CAVIN3, SLC5A1, NPM2, CCR6, TMBIM1, FCGRT, MGAM2, CXCR3, KDM5D, HSPA12A, SDHAF3, PRSS3, MUC20P1, GCNT3,
GIPC2, BMP4, PLPPR1, PIWIL1, CRIPTO, TCF7, AGPS, TPSAB1, MYH4, MUC13, SLC1A4, GPX2, GALNT9, HSD17B11, ARSL, PHGR1, TSC22D1, DPEP1, SLC7A8, TSPAN32, LY75, SLCO2B1, PRR9, GRM8, DDX3Y,
CCR1, C1RL, RNF128, EEPD1, PDX1, RIPK3, GSTP1, RASSF6, PRSS12, CDA, CDCP1, SLC17A9, CYP4F3, FAM177B, ABLIM1, GJB1, BST2, CYP27A1, SNTB1, CD244, PGAP4, UGT1A3, EPS8L3, SGK2, ACY3,
NOXO1, ARHGAP26, TMPRSS4, EEF1DP5, SSTR1, CCL15, LGR5, MVP, SLC22A3, EPHB2, TNS4, PPARGC1A, IL1R2, SHF, HMGCS2, MYCN, DLL4, LCK, MPP1, CYP2C18, RUNX3, ZBTB7C, PCK1, INPP5D, PROS1,
BTNL3, UBXN10, TM4SF5, GJB2, UGT1A1, DDC, SPON2, CTSZ, AKR7A3, CAPN5, ACSL4, SLC44A4, B3GNT5, SPMIP4, FGF19, SAMD9L, ASB4, TMPRSS5, HLA-B, ALDH2, VSNL1, TNFRSF14, AKR1C3, PYCARD, UNC5CL,
C9orf152, SLC35D3, ANXA13, PCSK9, SIGMAR1, SPRY2, BAAT, TINAG, HKDC1, GPR35, TGFBR3, HCN1, ABHD12B, NOS2, TFCP2, CD68, SLC39A5, PSMB8, PRSS2, FZD10, HOXB4, DAB2, TM4SF1, MDFI, ITGA6,
APOL6, TSPAN8, PROX1, TLX1, IRF8, TSPAN5, APOBEC1, TRIM15, SP5, CCT7P2, ST6GALNAC1, LGALS9, B3GALT5, CLEC11A, SORBS1, RASSF10, HGD, DEPDC7, CDH17, NPSR1, DUSP6, TCEAL8, ZNF511-PRAP1, HOXA9, PPP1R1B,
GPX1, PELI2, KREMEN1, ALDH1A1, SPNS3, FERMT1, FUT3, WLS, RP11-451G4.2, C11orf21, CHST11, PADI1, SYT13, SEC16B, HERPUD1, FAM3B, SLC7A7, AQP1, IRS2, TLDC2, CDKN2A, TPPP3, MYO7B, MMP14, ERAP2,
RFX8, TRPM2, PRAP1, KCNQ1, SLC40A1, GNG2, LYZ, CYP4F12, SPN, OXGR1, CARD16, TMC5, FGF9, KCNK5, RP11-844P9.2, RAC2, OSBPL3, TMEM150B, TNFRSF10D, FXYD5, PLEK2, PRR5L, CASP1, USH1C, TNFRSF1B

Down-regulated or lower (250):
AC016708.2, ACKR3, ACSS3, ACTG2, ADAMTS19, ADORA1, AKR1E2, ALDH1A3, AMOTL1, AMZ1, ANTXR1, ANXA8, ARHGAP20, ARHGAP36, ASCL1, B3GALNT1, B4GALNT4, BAGE2, BASP1, BCAS3, BEX3, BEX4, BRINP3, C1orf115, CA2,
CACNA1H, CACNG4, CAPN13, CBFA2T3, CCDC170, CCDC85A, CCN5, CEP15, CERCAM, CERS1, CHST10, COCH, COL18A1, COL3A1, COL6A2, CPE, CRABP1, CRABP2, CRIP2, CT83, CTC-360G5.8, CTNND2, CXCL12, CYP1B1, DKK1,
DOCK10, DSCAM, DUSP9, ECHDC3, EEF1A2, EFEMP1, EFHD1, ELOVL2, ELOVL4, EMB, EML1, EN2, ENAH, EPHA7, ERBB4, ESR1, EYA2, FADS1, FAM171B, FAM20C, FAM50B, FERMT2, FHL1, FIGN, FLRT3,
FOXA1, FREM2, FRMD6, FSD1, GAL, GALNT14, GASK1B, GATA3, GFRA1, GLI3, GLIPR2, GLUL, GPC6, GPR143, GPR27, GPR68, GREB1, GUCY1B1, H3P6, HLTF, HMCN1, HMGN3, HOXC13, HS6ST3, HSPA1A,
HSPB8, HTRA1, ID4, IRS1, IRX4, KCNF1, KCNJ8, KCTD12, KIF26A, KLHL13, KLHL5, KRT13, KRT17, KRT81, LCP1, LDOC1, LHX2, LRP1B, LRP3, LTBP1, MAGED4B, MAGEH1, MAP10, MAP7D3, MAP9,
MATK, METRN, MID2, MMP9, MOCS1, MPDZ, MTARC2, MUC5AC, MYEF2, MYO5A, NAP1L2, NBPF4, NCAM2, NCS1, NECAB1, NHERF2, NINJ1, NME4, NPY1R, NR3C1, NRCAM, NUP210L, OLFM1, OLFM2, PACSIN1,
PCDH10, PCDHA6, PCLO, PCSK1N, PDZD4, PEG10, PFN2, PGR, PLCB4, PMP22, PPP1R3C, PREX1, PRICKLE2, PRKAR2B, PRTG, PSMD6, PTPN13, QKI, RAB31, RAB32, RASGRP1, RDX, RET, RIMKLB, RIMS4,
RNLS, ROBO1, RP11-382A20.3, RP11-544M22.13, RPS6KB1, RTL8B, RTL8C, RTN4RL1, S1PR3, SALL2, SCARA3, SCN1B, SDC2, SDK1, SEMA4C, SGCE, SHROOM2, SIX1, SIX2, SLC16A9, SLC22A17, SLC25A24P1, SLC6A14, SLC7A2, SLITRK6,
SOX2, SPART, SPESP1, SPIRE1, SPTSSB, SRP9P1, STC2, SULF1, SUSD3, SUSD4, SYNGR1, SYNM, SYT12, SYTL2, TAGLN, TBC1D9, TBX2, TEAD2, TENM3, TFF1, TFPI2, TGFB2, TGM2, THBS1, TINCR,
TLE2, TMEM132A, TMEM150C, TMEM26, TMEM64, TP53I11, TPBG, TPTE, TRIM37, TRPS1, TSPYL5, TUBA1A, TUSC3, UBE2QL1, UPK2, UST, VAV3, VEGFC, ZIC1, ZNF134, ZNF229, ZNF256, ZNF354C, ZNF467, ZNF618

Study: GSE158177
